Organism: Homo sapiens
Source: Enrichr library L1000 Kinase and GPCR Perturbations
Set type: genes differentially expressed after knockdown, knockout, mutation or overexpression of the named gene
Resource: https://clue.io/

Up-regulated or higher (300):
RDH8 FAM149B1 IFT140 FCAR RREB1 TPT1P8 RHO YWHAH-AS1 GJA9 CHMP1A TIE1 CCT8L2 GAB1 H2AC16 MLL4 LOC100130331 ZNF157 WNT2B ZDHHC4 CPLX2 MED25 H2BC17 OPRM1 UNKL ZNF80
RIC3 AP4E1 SKIC8 FABP2 MYOZ2 THAP9 H2BC13 TYRP1 ILF3 SLC6A2 NPHP1 MRPL46 THTPA FBXO4 AP4M1 TRBC2 DIAPH3 GCK MECR FSHB OR7E24 SLC4A10 ZSCAN12 FOXE3 WASF2
HEXA-AS1 SPO11 DSCR4 RPS10 TMEM120B HACD3 SDHAP1 LAMB4 SSTR3 TRPC3 ABO FAM224A SCN3B ZFYVE26 PPARA NAG18 THPO SP3P GRM8 ZNF180 OR2J2 UBXN1 BRS3 DRICH1 ROM1
KIF25-AS1 PCDHGA11 ZXDB ID2B CEBPE HCFC1 EVI5 PLEKHH3 ZCCHC4 MLXIP KRT32 FAM204A MOS INHBC GAPDH EFCAB6 ABCC5 ZNF234 ZNF446 H4C11 H2BC3 ZFP37 SLC20A2 HTR4 EPN1
SLC16A8 AGBL3 HOXD9 HEXA DCTN2 RPS14 MAPKAPK5-AS1 CYP19A1 MPL RPL23A MAGEC2 OR1G1 ATRNL1 MLLT10 PSORS1C1 MAGEB4 PF4V1 CYTH2 XCR1 TLL1 H2BC15 ALMS1 ADAMTS13 DERL1 GH2
KRTAP2-4 IL2 SLC18A3 OR7E87P INHA RPL7 CSTA MORC1 ZFTRAF1 ADGRV1 SCAND2P MTOR POLG PURG KRTAP9-9 SMARCD2 KIAA1654 GNGT1 GHSR NPY6RP POU1F1 RPLP1 UBXN6 MSC GPR45
EPO RMND5B GPR88 HUS1 TPT1 DROSHA GOLGA6A SPIN2A CNOT4 GPX5 NOC2L PCDH11X FLJ20712 KCNA4 WWC1 SPAM1 MOGAT2 TEX41 SMIM2 KIF25 LOC100130741 SURF1 TUB RPS4X SLC25A30
EXOC6B GUCA1A ZSCAN2 KRT19P2 KCNC2 FAM66D GAP43 TAS2R3 PRKACG MCF2L2 SLC11A1 BPESC1 HRH4 PCDHGB5 NAGA SLC5A4 PNLIPRP2 MLNR H4C1 NDUFAF5 DBP DIPK2B RBP3 SPAST TRPM3
DDI2 PSG3 VPS50 CDC16 KCNV2 RPS18 MED14 ZPBP TRPM8 TRGV5 KLHL36 CYLC1 RPS2P45 CT62 RPL9 ZNF674 GNAT3 GPR50 PPIEL TAS2R14 GPR17 SLC24A1 TULP1 FETUB PDPR
ZNF770 PSG7 PBOV1 LOC441601 OR2F2 PTCD1 DTWD1 RPS27 S1PR2 RAP2B LYZL6 MUC8 LOC646934 SIRT5 FGF22 POLL FLT4 PRR14 RFX3 ANKRD36BP2 IFNA8 SSTR2 OCLM ZC3H7B CLCA3P
CDADC1 HCG4B ACKR5 PTCH2 NPAP1 SHOX MAML3 OR7C2 CCDC33 RNF17 NEU2 OR3A2 COPE CRACDL CYLC2 RPS3A GPR85 REC8 MPI PRDM11 TSPAN2 ACAD10 RLBP1 AGRP TSSK2
IRGQ FKBP6 RAB9BP1 ZNF710 AMELX FCGR1A MANBA CACNA1S AOC4P NOS3 RARS2 VDAC1 MRPS11 THAP3 PKDREJ RBM48 IKZF2 TRPC5 GNAT1 RPLP0 TOX4 NCLN PCDHB17P H4C6 YBX3

Down-regulated or lower (300):
AAK1, ACADVL, ACOX3, ADAM19, ADAM22, ADAMTS6, ADGRB2, AFF3, AGFG1, AKAP5, APLP1, ARIH2, ARSB, ASH1L, ATAD5, ATP1A3, ATP4A, ATP4B, ATXN8OS, BCL9, BFSP1, BIRC5, BRCA1, BUB3, C1orf216,
CALML3, CAMKMT, CANT1, CARD10, CBL, CBX8, CCDC90B, CCNP, CCZ1, CDC27, CDCP1, CELSR1, CEP97, CFAP20, CHRM2, CKS2, CLASP2, CNOT9, CNTNAP2, COL19A1, COL3A1, COLQ, COPS7A, COQ10B, CPS1-IT1,
CRX, CTLA4, CTNNA3, CTNNB1, CXCR1, CYP2C19, CYTH1, DDIT4, DENND6B, DENR, DERA, DIP2A, DISC1, DLX4, DMWD, DNM1, DNMT1, DPY19L1, DRAP1, DTNB, DVL1, DYRK1A, EDA, EDA2R, EDEM1,
EFCC1, EIF2B5, EMC6, ENOPH1, EPB41L1, EPB41L4A, EPS15, ERBB3, ETV2, EXOG, EXTL1, FASLG, FCN2, FOXN1, FRMD4A, FSTL4, FUCA1, FUT9, FZD9, GABRB2, GFRA4, GGPS1, GLRA2, GML, GNB5,
GOLGB1, GOSR2, GPN1, GPR107, GRIK3, GRIP1, GRM1, H1-1, H2AZ1, HAUS2, HBEGF, HEMK2, HLA-DOA, HLCS, HNRNPL, HPCAL1, IER3, IGFBP3, IL17RC, INPP1, INPP4A, INPP4B, INPP5B, INSRR, ITGA2,
ITGB5, ITPK1, ITSN2, IZUMO4, JADE2, JPT2, KANK1, KANSL3, KCNA2, KCNAB2, KCNAB3, KCNC4, KCND1, KCNJ9, KCNQ3, KIAA0040, KIR3DL1, KLF12, KLF17P1, KLHL18, KPNA1, KRT8P12, LARP6, LIM2, LIMD1,
LIMK1, LINC03124, LOC100131825, LOC157627, LRAT, LRRC23, LRRC3, LSM12, LY9, MACF1, MAP3K9, MAP4K3, MAPK8IP1, MAPKAPK3, MBNL2, MED31, METTL13, METTL8, MFSD11, MGAT5, MLLT11, MMP27, MNAT1, MRPL19, MSN,
MST1R, MTMR8, MYCBP2, MYD88, NCAPD3, NCKAP1L, NCOR1, NFYA, NMNAT2, NPAS2, NRF1, NRSN2, NUP88, OAZ3, ONECUT2, OPTN, OR2H1, OR6A2, OSBPL10, PAK5, PAX8, PCDHB1, PCMT1, PCNX2, PDK1,
PER2, PEX5L, PHF24, PHLDB1, PIK3C3, PITPNB, PLA2G6, PLEKHA5, PLEKHA8P1, PNPO, POTEKP, PPARG, PPP2R5A, PPP2R5C, PRKCA, PRLH, PSD4, PSG11, PSMD12, PYGM, PYGO1, QPCTL, RAB3D, RAD54L2, RAP1GAP,
RARB, RBCK1, RECK, RELA, RND3, RNF6, RNF8, ROCK2, RUNX2, S100A13, S1PR5, SCAF11, SCN1B, SEMA4G, SEPTIN4, SEPTIN7, SETD1A, SETD2, SGPL1, SH3TC2, SIM2, SIPA1L3, SLC22A13, SLC25A14, SLC38A12,
SLC66A1, SMARCA2, SMYD5, SORBS3, SPEF1, SPRY4, ST3GAL5, STRADA, SULT4A1, TACR1, TADA3, TAOK3, TASOR, TBC1D5, TCF20, TCP10L3, TECPR2, TES, TFDP3, TIMM17B, TINAGL1, TLR6, TMC7, TMEM50A, TMEM74B,
TMEM97, TOP3A, TRAK1, TRIM26, TSPY1, TTC4, TTLL4, TUBG2, UGGT1, UMOD, USP12, USP18, VPS45, ZBTB48, ZC3H13, ZIC4, ZNF276, ZNF3, ZNF335, ZNF343, ZNF384, ZNF385D, ZNF460, ZNF609, ZNHIT6

Gene list: RAF1 knockdown 96h HCC515
